Tissue-Resident Magnitude Cytotoxic Nsclc GSE90728 1
Homo sapiens, Enrichr library RNAseq Automatic GEO Signatures Human

Study: GSE90728
Set type: genes differentially expressed between conditions of a GEO RNA-seq study

Up-regulated or higher (250):
ABCD2, AC006042.8, ADAM28, AIM2, AK4, AKAP5, ANKS1B, APOBEC3D, APOBEC3F, ARAP2, ARL3, ASB2, ASB3, ATAD2, ATP8A1, BBIP1, BEND4, BICDL1, BIRC3, BUB1, CALCOCO2, CAMK1, CBX5, CCAR1, CCDC141,
CCND2, CCR5, CD2, CD200, CD200R1, CD27, CD38, CD82, CD84, CD96, CDKL1, CENPF, CEP170P1, CH17-472G23.4, CHN1, CHORDC1, CKAP2, CKS2, CLASP1, CLDND1, CLEC2D, CLIC5, CLK1, CLNK, CMC2,
COA1, COL6A3, CPNE7, CSNK1G3, CXCL13, CXCR6, DAPK2, DCP2, DDX50, DENND1B, DGKH, DHFR, DNAJB1, DNPH1, DUSP4, DZIP3, EIF4A2, ENTPD1, EPHA1, ETNK1, ETV1, EVC, EVL, FASLG, FHL2,
FUT8, FYB1, GALM, GAPDHP40, GBP5, GEM, GLDC, GNG4, GPR174, GPRIN3, GSTM4, GZMA, H2AC25, H2BC26, HASPIN, HAVCR2, HECTD2, HELLS, HIF1A, HJURP, HNRNPA2B1, HNRNPLL, HSPA1B, HSPE1, IFNG,
IGHG2, IGHG3, IGHG4, IGHGP, IGHM, IGHV1-2, IGHV1-46, IGLC3, IGLL5, IKZF3, IL17A, INAVA, INPP5F, INTS6, ITGA1, ITGA2, ITGAE, ITM2A, ITM2C, JAK3, JAML, JUN, KDM5B, KHDC1, KIAA1671,
KIF11, KIF18A, KIF23, KLHL6, KNL1, KRT86, LAYN, LCP2, LDLRAD4, LMCD1, LRBA, LRP12, LRRC2, MAN1C1, MAP3K14, MAST4, MPHOSPH9, MTX3, MYO7A, MZB1, N4BP2, NAB1, NDFIP2, NEK2, NELL2,
NHS, NR5A2, NUP107, OCIAD2, OTULIN, OXNAD1, PAG1, PARP14, PCLAF, PCNX2, PDCD1, PDE4DIP, PDE7B, PHEX, PLG, PLGLB1, PLS3, PMEPA1, POLQ, PON3, POU2AF1, PTPN22, PTPN7, PTTG1, R3HDM1,
RAB3GAP1, RABGGTB, RBPJ, RFC4, RGL4, RGPD1, RGS1, RGS10, RGS2, RIF1, RMI1, RSRP1, RUNX2, S100PBP, SAMD9L, SARDH, SFMBT2, SFXN1, SFXN2, SGPP2, SH2D1A, SHCBP1, SIMC1, SIPA1L1, SIRPG,
SKIL, SLF1, SMC4, SMURF2, SOX4, SP140, SPATA13, SPC24, SRGAP3, SRSF3, SRSF7, ST8SIA1, STAMBPL1, STK17A, STRBP, SUPT3H, SUSD3, TBC1D2B, TBC1D4, TBCD, TBL1XR1, TIAM1, TIAM2, TIGIT, TMEM14B,
TMEM156, TMPO, TNFRSF9, TNFSF4, TNFSF9, TNIP3, TOGARAM2, TOP2A, TOX, TOX2, TRAF5, TRIM13, TRIM59, TSHZ2, TSPYL4, TTC24, TTN, UHRF1, VMP1, WIPF3, XRN1, YPEL2, ZBED2, ZBTB20, ZNRF1

Down-regulated or lower (250):
PRXL2C, SMIM14, ADGRE5, PNPLA6, CFH, ATRN, CCND3, CXCL5, HP, ITGA6, AC007192.4, SELPLG, S100A6, RP4-583P15.14, VAT1, PSAP, IQSEC1, SVIL, KLRF1, PXN, IGF2R, CYTH1, AL078584.1, BLOC1S3, IFI30,
GPSM3, ICAM2, LILRB3, THRA, ORAI1, RBP4, SUSD1, CALM1, FCGR3B, MSR1, ITGB2, TRIM44, CFD, INHBA, CTDSP1, MCEMP1, COLGALT1, PLEKHG3, XBP1, TTC38, LINC02693, ANXA2, ALDH2, GRN, TSPAN2,
KLF2, RPL3, CES1, TRABD2A, EFHD2, SERPING1, ARHGAP1, LAIR1, CACNA2D2, TMBIM1, CYP27A1, CYBA, NHSL2, FEZ1, STAT6, FNDC3B, NOP53, FBXW5, SBK1, SEPTIN11, S100A11, FTH1, RAP2B, MME, PILRA,
TTYH2, CDC42SE1, PBXIP1, POFUT4, ATP2B1, WDR13, SFTPC, LINGO3, PELI2, VCL, GPX3, P2RY8, ALOX5, ANXA1, RETN, CSF1R, RNF149, FLI1, MATK, RNF130, ARRB2, LRP1, DPEP2, TGFBR3, PRKCD,
LITAF, SORBS3, HEATR5B, PTGER2, LIME1, AGPAT4, APLP2, GAS7, NME8, S100A10, STX3, RASGRP2, C1orf162, THEMIS2, ANPEP, RAB29, SH3BP5, C16orf54, GDPD5, TBX21, CTD-3214H19.16, IL10RA, CRIP2, GPR153, ZNF365,
PRR29, CLCF1, OSBPL5, PTCH1, RNF144A, RNPEPL1, ULK2, LMNA, TPST2, FXYD5, RTN4, NEK6, SAMHD1, DIAPH1, COL6A2, MYD88, FLNA, TYROBP, ABHD2, EDEM2, UBE2E2, PLIN2, LEF1, KLF3, SYTL1,
TIMP1, GLG1, S1PR5, TMCC3, CTB-133G6.1, SLCO3A1, RP11-162P23.2, AHNAK, ARRDC4, CD68, MARCO, SIGLEC17P, S1PR1, IFITM2, TM4SF19, PTGDR, LYN, CX3CR1, PRSS23, CEBPB, NOSIP, S100A4, NCF2, FBP1, RNF126,
SOCS2, TMEM219, FABP4, TMEM184B, RAB11FIP5, MCOLN1, VIM, UBXN10, ASCL2, FHL1, TLE5, FCGR1CP, PIK3R5, FGFBP2, SPN, LRRFIP1, SUN2, LTB4R, FTL, TLNRD1, CD300C, ITGAM, PLEK, CRIP1, FCGR3A,
HBEGF, SLC44A2, CXCL3, ACTN1, LGALS1, TPPP, S1PR4, G6PD, UPP1, VSIR, TES, RRAS2, BIN2, GRK6, RHOG, SLC35F6, RAP1GAP2, TPP1, MYBL1, PRF1, DSTN, FLT3LG, PDZD4, PLAC8, F8A1,
ADAMTS1, EMP3, MYADM, CAMK1D, CEBPA, CTD-2207O23.3, ATP6AP1, FCGR1A, PRKCB, TAGLN2, EEF2, LGR6, UNC5B, RIPOR2, ASAH1, FLOT2, FGR, TCF7L2, LDLR, ARL4C, LPL, MAP7D1, MYO1G, ITGB1, TRAM2
